CPC006 HCC15 6H-vx-680-10.0
Homo sapiens, Enrichr library LINCS L1000 Chem Pert

Set type: genes differentially expressed after treatment with a drug or compound
Resource: https://clue.io/

Up-regulated or higher (63):
- AAMDC (adipogenesis associated Mth938 domain containing)
- ANK1 (ankyrin 1)
- ASRGL1 (asparaginase and isoaspartyl peptidase 1)
- C6orf62 (chromosome 6 open reading frame 62)
- CA14 (carbonic anhydrase 14)
- CBLL1 (Cbl proto-oncogene like 1)
- CBX4 (chromobox 4)
- CCNA2 (cyclin A2)
- CCNF (cyclin F)
- CDH3 (cadherin 3)
- COX7B (cytochrome c oxidase subunit 7B)
- CTSD (cathepsin D)
- DRD1 (dopamine receptor D1)
- GAR1 (GAR1 ribonucleoprotein)
- GRK6 (G protein-coupled receptor kinase 6)
- GZMH (granzyme H)
- HUNK (hormonally up-regulated Neu-associated kinase)
- HUS1 (HUS1 checkpoint clamp component)
- IGHM (immunoglobulin heavy constant mu)
- INTS9 (integrator complex subunit 9)
- ITCH (itchy E3 ubiquitin protein ligase)
- ITGA4 (integrin subunit alpha 4)
- JAG2 (jagged canonical Notch ligand 2)
- LPAR2 (lysophosphatidic acid receptor 2)
- MAGI1 (membrane associated guanylate kinase, WW and PDZ domain containing 1)
- MRM1 (mitochondrial rRNA methyltransferase 1)
- NCR1 (natural cytotoxicity triggering receptor 1)
- NPEPL1 (aminopeptidase like 1)
- NPHP4 (nephrocystin 4)
- NR0B2 (nuclear receptor subfamily 0 group B member 2)
- NT5C (5', 3'-nucleotidase, cytosolic)
- PKLR (pyruvate kinase L/R)
- PLEKHH3 (pleckstrin homology, MyTH4 and FERM domain containing H3)
- PLSCR2 (phospholipid scramblase 2)
- PLXDC1 (plexin domain containing 1)
- PLXNA1 (plexin A1)
- PODXL (podocalyxin like)
- PRDX3 (peroxiredoxin 3)
- PRX (periaxin)
- PTMA (prothymosin alpha)
- REEP4 (receptor accessory protein 4)
- RELB (RELB proto-oncogene, NF-kB subunit)
- RFPL2 (ret finger protein like 2)
- RFX1 (regulatory factor X1)
- RIMS2 (regulating synaptic membrane exocytosis 2)
- RNASEH2A (ribonuclease H2 subunit A)
- RPA1 (replication protein A1)
- RREB1 (ras responsive element binding protein 1)
- SLC29A1 (solute carrier family 29 member 1 (Augustine blood group))
- SLC30A10 (solute carrier family 30 member 10)
- SOD2 (superoxide dismutase 2)
- SOX11 (SRY-box transcription factor 11)
- SPINK2 (serine peptidase inhibitor Kazal type 2)
- SPPL2B (signal peptide peptidase like 2B)
- SQLE (squalene epoxidase)
- SRC (SRC proto-oncogene, non-receptor tyrosine kinase)
- SRPK3 (SRSF protein kinase 3)
- TADA3 (transcriptional adaptor 3)
- TRIM13 (tripartite motif containing 13)
- VEGFA (vascular endothelial growth factor A)
- WNT7A (Wnt family member 7A)
- WSB2 (WD repeat and SOCS box containing 2)
- ZWINT (ZW10 interacting kinetochore protein)

Down-regulated or lower (75):
ABCC6 ABCC8 ABLIM1 ACSBG1 ADAM17 AGAP2 AK2 AKT1 ALDH3B1 ALX3 AMACR AMIGO2 ANGPT2 ANO10 AQP1 ARHGAP22 ARHGAP25 ARMC9 ASAP3 ATXN7L1 B3GALT1 BAD BAHCC1 BCAT1 BCLAF1
BHLHE40 BHMT BTF3 CA4 CACNB1 CCN2 CCNF CD69 CD8B CDC40 CDKN2D CEP85 CHD8 CLDN7 COL18A1 CPNE6 CRB1 DEPDC5 DHRS9 DLGAP1 DOCK9 EED EID1 FAM149B1 FAT1
FKBP8 FOXG1 GABRR2 GPC1 GRIN2C GZMK HDAC6 HLA-DMA HOMER2 IFNA2 IL16 INF2 KCTD5 LAMA3 LINC01565 LPGAT1 MTERF3 NPEPL1 PIN1 PTK2 RUVBL1 SH3BP5 SLC11A2 SOX4 ZNF839
